Organism: Homo sapiens
Source: Harmonizome dataset Tahoe Therapeutics Tahoe 100M Perturbation Atlas
Set type: drug perturbation
Association: gene-drug perturbation associations by differential expression of gene following drug perturbation
Measurement: gene expression by RNA-seq

Increased expression (100):
- TPT1 (tumor protein, translationally-controlled 1)
- ABTB2 (ankyrin repeat and BTB domain containing 2)
- MUC4 (mucin 4, cell surface associated)
- ACTG1 (actin gamma 1)
- SMAD3 (SMAD family member 3)
- ZFAND3 (zinc finger AN1-type containing 3)
- RPL37A (ribosomal protein L37a)
- INTS6 (integrator complex subunit 6)
- RPL31 (ribosomal protein L31)
- LMO7 (LIM domain 7)
- B4GALT5 (beta-1,4-galactosyltransferase 5)
- HIVEP2 (HIVEP zinc finger 2)
- DSCAM (DS cell adhesion molecule)
- SAMD4A (sterile alpha motif domain containing 4A)
- MYO6 (myosin VI)
- RPL35A (ribosomal protein L35a)
- PDLIM5 (PDZ and LIM domain 5)
- ZSWIM6 (zinc finger SWIM-type containing 6)
- TRIO (trio Rho guanine nucleotide exchange factor)
- LAMB3 (laminin subunit beta 3)
- TJP1 (tight junction protein 1)
- IGFBP3 (insulin like growth factor binding protein 3)
- RPS29 (ribosomal protein S29)
- LPP (LIM domain containing preferred translocation partner in lipoma)
- RPS27A (ribosomal protein S27a)
- PPP6R3 (protein phosphatase 6 regulatory subunit 3)
- RCOR1 (REST corepressor 1)
- RPL37 (ribosomal protein L37)
- NRIP1 (nuclear receptor interacting protein 1)
- RPS23 (ribosomal protein S23)
- AGAP1 (ArfGAP with GTPase domain, ankyrin repeat and PH domain 1)
- AFDN (afadin, adherens junction formation factor)
- KRT8 (keratin 8)
- HNRNPH1 (heterogeneous nuclear ribonucleoprotein H1)
- RPS10 (ribosomal protein S10)
- KRT17 (keratin 17)
- GSK3B (glycogen synthase kinase 3 beta)
- HERC4 (HECT and RLD domain containing E3 ubiquitin protein ligase 4)
- UBE2E2 (ubiquitin conjugating enzyme E2 E2)
- WAC (WW domain containing adaptor with coiled-coil)
- GMDS (GDP-mannose 4,6-dehydratase)
- LAMC2 (laminin subunit gamma 2)
- MYO5B (myosin VB)
- GULP1 (GULP PTB domain containing engulfment adaptor 1)
- EEF1A1 (eukaryotic translation elongation factor 1 alpha 1)
- KPNA1 (karyopherin subunit alpha 1)
- SPAG9 (sperm associated antigen 9)
- AKT3 (AKT serine/threonine kinase 3)
- NFAT5 (nuclear factor of activated T cells 5)
- ADAMTS9 (ADAM metallopeptidase with thrombospondin type 1 motif 9)
- BRD2 (bromodomain containing 2)
- RPS17 (ribosomal protein S17)
- FMNL2 (formin like 2)
- HDAC9 (histone deacetylase 9)
- KDM6A (lysine demethylase 6A)
- EXT1 (exostosin glycosyltransferase 1)
- RPL13A (ribosomal protein L13a)
- ACTN4 (actinin alpha 4)
- TNIP1 (TNFAIP3 interacting protein 1)
- RPS12 (ribosomal protein S12)
- ERBIN (erbb2 interacting protein)
- HSPA5 (heat shock protein family A (Hsp70) member 5)
- RPS8 (ribosomal protein S8)
- SENP5 (SUMO specific peptidase 5)
- PARD3 (par-3 family cell polarity regulator)
- CLIP4 (CAP-Gly domain containing linker protein family member 4)
- RYK (receptor like tyrosine kinase)
- NEDD4L (NEDD4 like E3 ubiquitin protein ligase)
- SLCO3A1 (solute carrier organic anion transporter family member 3A1)
- MAP4K4 (mitogen-activated protein kinase kinase kinase kinase 4)
- KLF5 (KLF transcription factor 5)
- ARIH1 (ariadne RBR E3 ubiquitin protein ligase 1)
- CASK (calcium/calmodulin dependent serine protein kinase)
- LUC7L3 (LUC7 like 3 pre-mRNA splicing factor)
- JARID2 (jumonji and AT-rich interaction domain containing 2)
- MACF1 (microtubule actin crosslinking factor 1)
- GPHN (gephyrin)
- RPS6 (ribosomal protein S6)
- USP12 (ubiquitin specific peptidase 12)
- TIMP2 (TIMP metallopeptidase inhibitor 2)
- PPP4R2 (protein phosphatase 4 regulatory subunit 2)
- DNAJA1 (DnaJ heat shock protein family (Hsp40) member A1)
- RPS13 (ribosomal protein S13)
- FUT8 (fucosyltransferase 8)
- PATJ (PATJ crumbs cell polarity complex component)
- EPS8 (EGFR pathway substrate 8, signaling adaptor)
- TRAF3 (TNF receptor associated factor 3)
- CTNNA1 (catenin alpha 1)
- SPTBN1 (spectrin beta, non-erythrocytic 1)
- BTBD9 (BTB domain containing 9)
- KYNU (kynureninase)
- ANKHD1 (ankyrin repeat and KH domain containing 1)
- CSNK1A1 (casein kinase 1 alpha 1)
- FRMD6 (FERM domain containing 6)
- SENP6 (SUMO specific peptidase 6)
- TTC17 (tetratricopeptide repeat domain 17)
- BCAR3 (BCAR3 adaptor protein, NSP family member)
- ANKRD17 (ankyrin repeat domain 17)
- ATP13A3 (ATPase 13A3)
- PPP2R5E (protein phosphatase 2 regulatory subunit B'epsilon)

Decreased expression (100):
- GAPDH (glyceraldehyde-3-phosphate dehydrogenase)
- PABPC1 (poly(A) binding protein cytoplasmic 1)
- GPRC5A (G protein-coupled receptor class C group 5 member A)
- KRT19 (keratin 19)
- HSP90B1 (heat shock protein 90 beta family member 1)
- TOP2A (DNA topoisomerase II alpha)
- TXNIP (thioredoxin interacting protein)
- ITGA2 (integrin subunit alpha 2)
- MT2A (metallothionein 2A)
- LY6E (lymphocyte antigen 6 family member E)
- EZR (ezrin)
- NDRG1 (N-myc downstream regulated 1)
- MKI67 (marker of proliferation Ki-67)
- NUCKS1 (nuclear casein kinase and cyclin dependent kinase substrate 1)
- FOSL1 (FOS like 1, AP-1 transcription factor subunit)
- TMSB4X (thymosin beta 4 X-linked)
- EMP1 (epithelial membrane protein 1)
- IFI27 (interferon alpha inducible protein 27)
- LDHA (lactate dehydrogenase A)
- LOC102724023 (glutamine amidotransferase class 1 domain containing 3B)
- TMSB10 (thymosin beta 10)
- SMC4 (structural maintenance of chromosomes 4)
- CDCP1 (CUB domain containing protein 1)
- DSG2 (desmoglein 2)
- FOS (Fos proto-oncogene, AP-1 transcription factor subunit)
- P4HA1 (prolyl 4-hydroxylase subunit alpha 1)
- TPI1 (triosephosphate isomerase 1)
- CENPF (centromere protein F)
- PGK1 (phosphoglycerate kinase 1)
- S100A6 (S100 calcium binding protein A6)
- TMEM123 (transmembrane protein 123)
- SERPINB1 (serpin family B member 1)
- EGR1 (early growth response 1)
- AHNAK (AHNAK nucleoprotein)
- ERC2 (ELKS/RAB6-interacting/CAST family member 2)
- LOC112694756 (uncharaterized LOC112694756)
- PARP14 (poly(ADP-ribose) polymerase family member 14)
- NPEPPS (aminopeptidase puromycin sensitive)
- ANLN (anillin, actin binding protein)
- YBX3 (Y-box binding protein 3)
- ERO1A (endoplasmic reticulum oxidoreductase 1 alpha)
- PDIA3 (protein disulfide isomerase family A member 3)
- ARL6IP1 (ARL6 interacting reticulophagy regulator 1)
- B2M (beta-2-microglobulin)
- LAMA4 (laminin subunit alpha 4)
- H1-0 (H1.0 linker histone)
- ZFP36L1 (ZFP36 like 1 zinc finger CCCH-type)
- P4HB (prolyl 4-hydroxylase subunit beta)
- MT1X (metallothionein 1X)
- CBX3 (chromobox 3)
- CANX (calnexin)
- HMGA1 (high mobility group AT-hook 1)
- VIM (vimentin)
- IRS2 (insulin receptor substrate 2)
- NAMPT (nicotinamide phosphoribosyltransferase)
- PLOD2 (procollagen-lysine,2-oxoglutarate 5-dioxygenase 2)
- ANXA2 (annexin A2)
- RPLP1 (ribosomal protein lateral stalk subunit P1)
- ANXA1 (annexin A1)
- CLMN (calmin)
- COXFA4L3 (cytochrome c oxidase associated subunit FA4L3)
- ENO1 (enolase 1)
- IFI16 (interferon gamma inducible protein 16)
- HMGB2 (high mobility group box 2)
- PPDPF (pancreatic progenitor cell differentiation and proliferation factor)
- RNF19A (ring finger protein 19A, RBR E3 ubiquitin protein ligase)
- S100A9 (S100 calcium binding protein A9)
- EPCAM (epithelial cell adhesion molecule)
- RPL18 (ribosomal protein L18)
- MYL12B (myosin light chain 12B)
- PARP4 (poly(ADP-ribose) polymerase family member 4)
- YWHAZ (tyrosine 3-monooxygenase/tryptophan 5-monooxygenase activation protein zeta)
- KRT18 (keratin 18)
- HSP90AB1 (heat shock protein 90 alpha family class B member 1)
- S100A10 (S100 calcium binding protein A10)
- ITGB1 (integrin subunit beta 1)
- RRBP1 (ribosome binding protein 1)
- EHF (ETS homologous factor)
- ITGA6 (integrin subunit alpha 6)
- CTNNB1 (catenin beta 1)
- ELF3 (E74 like ETS transcription factor 3)
- PTBP3 (polypyrimidine tract binding protein 3)
- PKM (pyruvate kinase M1/2)
- TNFRSF10D (TNF receptor superfamily member 10d)
- STK17B (serine/threonine kinase 17b)
- IFITM1 (interferon induced transmembrane protein 1)
- PCLO (piccolo presynaptic cytomatrix protein)
- ESRP1 (epithelial splicing regulatory protein 1)
- IFITM3 (interferon induced transmembrane protein 3)
- RBPJ (recombination signal binding protein for immunoglobulin kappa J region)
- CCNI (cyclin I)
- H3-3B (H3.3 histone B)
- PDIA4 (protein disulfide isomerase family A member 4)
- NRP1 (neuropilin 1)
- MAL2 (mal, T cell differentiation protein 2)
- CALU (calumenin)
- PLAT (plasminogen activator, tissue type)
- DIAPH3 (diaphanous related formin 3)
- NFIB (nuclear factor I B)
- LMAN1 (lectin, mannose binding 1)

Gene list: Doxycycline (monohydrate)_Panc 03.27
Doxycycline (monohydrate) perturbation in Panc 03.27 cell line (Tahoe Therapeutics)
